LJP008 HT29 24H-I-BET151-0.12
Homo sapiens, Enrichr library LINCS L1000 Chem Pert

Set type: genes differentially expressed after treatment with a drug or compound
Resource: https://clue.io/

Up-regulated or higher (35):
- ACKR3 (atypical chemokine receptor 3)
- ARPC4 (actin related protein 2/3 complex subunit 4)
- ATF3 (activating transcription factor 3)
- BZW2 (basic leucine zipper and W2 domains 2)
- CADM1 (cell adhesion molecule 1)
- CALD1 (caldesmon 1)
- CCDC92 (coiled-coil domain containing 92)
- CELF2 (CUGBP Elav-like family member 2)
- COL11A1 (collagen type XI alpha 1 chain)
- DDAH2 (DDAH family member 2, ADMA-independent)
- DEGS1 (delta 4-desaturase, sphingolipid 1)
- DUSP6 (dual specificity phosphatase 6)
- FABP7 (fatty acid binding protein 7)
- FLRT3 (fibronectin leucine rich transmembrane protein 3)
- GPNMB (glycoprotein nmb)
- GSTT1 (glutathione S-transferase theta 1)
- H1-2 (H1.2 linker histone, cluster member)
- ISG15 (ISG15 ubiquitin like modifier)
- MMP12 (matrix metallopeptidase 12)
- MTSS1 (MTSS I-BAR domain containing 1)
- MXRA5 (matrix remodeling associated 5)
- PALLD (palladin, cytoskeletal associated protein)
- PAPSS1 (3'-phosphoadenosine 5'-phosphosulfate synthase 1)
- PNKP (polynucleotide kinase 3'-phosphatase)
- RASSF2 (Ras association domain family member 2)
- RETREG1 (reticulophagy regulator 1)
- SDC2 (syndecan 2)
- SEMA6A (semaphorin 6A)
- TMSB15A (thymosin beta 15A)
- TOX (thymocyte selection associated high mobility group box)
- TRIM2 (tripartite motif containing 2)
- TSPAN13 (tetraspanin 13)
- TUBA1A (tubulin alpha 1a)
- WDTC1 (WD and tetratricopeptide repeats 1)
- ZNF274 (zinc finger protein 274)

Down-regulated or lower (43):
DKK1, CXCL8, AREG, SCG5, S100A9, C7, PEG10, SORL1, IGL, IGLL3P, KCNJ15, S100A12, CDC20, CXCL1, TGFB1, TRIP6, IFRD2, CEACAM6, MPO, FSCN1, ADGRE5, FKBP11, G0S2, SCGB1D2, MYC,
TM4SF1, CALB1, HOXB2, PSME2, MTA1, CA12, AQP3, CXCL12, COL4A6, IL1RN, FPGS, FABP5, APOD, GUSBP11, TIMM9, LYZ, KCTD12, MRPL19
